Organism: Homo sapiens
Source: Harmonizome dataset Carcinogenome Chemical Perturbation Carcinogenicity Signatures
Set type: small molecule perturbation
Association: gene-small molecule perturbation associations by differential expression of gene following small molecule perturbation
Measurement: gene expression by L1000 assay

Increased expression (70):
HSPA1A, DDIT4, HMOX1, CYCS, ABHD4, BAG3, HSPA1B, TATDN2, DNAJB1, ADRB2, STIMATE, CHMP6, TXNRD1, GPATCH8, GPER1, LCN2, MTHFD2, PCK2, LAGE3, STAP2, ST3GAL5, EAPP, HERC6, GCC1, ABL1,
E2F2, SNAP25, HOXA10, CGRRF1, ABCB6, AARS1, NUDT9, GOLGA4, DNAJB2, LOC128125814, BLMH, RFC2, KEAP1, SLC25A14, TRIB3, PHF21A, FKBP14, TOGARAM1, HYOU1, SQSTM1, ELOVL6, COL4A1, SPCS2, CEP57, HSPA6,
RPP38, EMC3, STYXL1, MNS1, DIPK1A, HMGCR, LOC122526780, BIRC2, MCUR1, GOLT1A, CCP110, DEF8, DDB2, CCDC92, ENDOG, DNAJB9, SLC3A2, NDUFS7, IRAK4, DBF4B

Decreased expression (33):
- IARS2 (isoleucyl-tRNA synthetase 2, mitochondrial)
- HSD17B11 (hydroxysteroid 17-beta dehydrogenase 11)
- CCNB2 (cyclin B2)
- IER3 (immediate early response 3)
- DUSP6 (dual specificity phosphatase 6)
- ELAC2 (elaC ribonuclease Z 2)
- GRWD1 (glutamate rich WD repeat containing 1)
- INPP1 (inositol polyphosphate-1-phosphatase)
- DNMT1 (DNA methyltransferase 1)
- FGFR4 (fibroblast growth factor receptor 4)
- PCNA (proliferating cell nuclear antigen)
- C2CD5 (C2 calcium dependent domain containing 5)
- IDH1 (isocitrate dehydrogenase (NADP(+)) 1)
- TLR4 (toll like receptor 4)
- TLCD3A (TLC domain containing 3A)
- EDN1 (endothelin 1)
- SNX11 (sorting nexin 11)
- GNAS (GNAS complex locus)
- CYBRD1 (cytochrome b reductase 1)
- CCDC86 (coiled-coil domain containing 86)
- ISOC1 (isochorismatase domain containing 1)
- POLR2H (RNA polymerase II, I and III subunit H)
- TUBB6 (tubulin beta 6 class V)
- TRIB1 (tribbles pseudokinase 1)
- RPIA (ribose 5-phosphate isomerase A)
- GRK3 (G protein-coupled receptor kinase 3)
- ITGA5 (integrin subunit alpha 5)
- NISCH (nischarin)
- CTNND1 (catenin delta 1)
- SDC2 (syndecan 2)
- OXA1L (OXA1L mitochondrial inner membrane insertase)
- SDAD1 (SDA1 domain containing 1)
- HEG1 (heart development protein with EGF like domains 1)

Gene set: CRCGN014_HEPG2_3H:J17
oxymetholone 40.4 um perturbation at 3 h in HEPG2 (Carcinogenome)
